Organism: Homo sapiens
Source: Enrichr library LINCS L1000 Chem Pert
Set type: genes differentially expressed after treatment with a drug or compound
Resource: https://clue.io/

Up-regulated or higher (84):
- ABCD3 (ATP binding cassette subfamily D member 3)
- ACO2 (aconitase 2)
- ADAP1 (ArfGAP with dual PH domains 1)
- ADH5 (alcohol dehydrogenase 5 (class III), chi polypeptide)
- ADSL (adenylosuccinate lyase)
- ALDOB (aldolase, fructose-bisphosphate B)
- ALMS1 (ALMS1 centrosome and basal body associated protein)
- APOBEC3A (apolipoprotein B mRNA editing enzyme catalytic subunit 3A)
- APOBEC3B (apolipoprotein B mRNA editing enzyme catalytic subunit 3B)
- ARFIP1 (ARF interacting protein 1)
- ARID5B (AT-rich interaction domain 5B)
- ARPC2 (actin related protein 2/3 complex subunit 2)
- ASB8 (ankyrin repeat and SOCS box containing 8)
- ATP6V0E1 (ATPase H+ transporting V0 subunit e1)
- AURKA (aurora kinase A)
- BACH1 (BTB domain and CNC homolog 1)
- BCAP29 (B cell receptor associated protein 29)
- BIRC3 (baculoviral IAP repeat containing 3)
- BTBD2 (BTB domain containing 2)
- BTF3P11 (basic transcription factor 3 pseudogene 11)
- BTN3A2 (butyrophilin subfamily 3 member A2)
- C11orf71 (chromosome 11 open reading frame 71)
- C6orf15 (chromosome 6 open reading frame 15)
- CCDC144A (coiled-coil domain containing 144A)
- CCDC33 (coiled-coil domain containing 33)
- CCDC40 (coiled-coil domain 40 molecular ruler complex subunit)
- CCDC59 (coiled-coil domain containing 59)
- CCHCR1 (coiled-coil alpha-helical rod protein 1)
- CCNB2 (cyclin B2)
- CEP85 (centrosomal protein 85)
- CHD4 (chromodomain helicase DNA binding protein 4)
- CHERP (calcium homeostasis endoplasmic reticulum protein)
- COPE (coat protein complex I subunit epsilon)
- COPZ2 (coat protein complex I subunit zeta 2)
- CTSE (cathepsin E)
- CYP1A2 (cytochrome P450 family 1 subfamily A member 2)
- CYTH1 (cytohesin 1)
- DARS1 (aspartyl-tRNA synthetase 1)
- DCP1A (decapping mRNA 1A)
- DENR (density regulated re-initiation and release factor)
- DGCR6L (DiGeorge syndrome critical region gene 6 like)
- DNAH3 (dynein axonemal heavy chain 3)
- DNASE2 (deoxyribonuclease 2, lysosomal)
- DTNA (dystrobrevin alpha)
- FBXO9 (F-box protein 9)
- FLNA (filamin A)
- FMO2 (flavin containing dimethylaniline monoxygenase 2)
- FRZB (frizzled related protein)
- GMDS (GDP-mannose 4,6-dehydratase)
- GNAT1 (G protein subunit alpha transducin 1)
- GRM5 (glutamate metabotropic receptor 5)
- HAVCR1 (hepatitis A virus cellular receptor 1)
- HMOX1 (heme oxygenase 1)
- HNRNPH2 (heterogeneous nuclear ribonucleoprotein H2)
- HS3ST3A1 (heparan sulfate-glucosamine 3-sulfotransferase 3A1)
- IL16 (interleukin 16)
- ITGA8 (integrin subunit alpha 8)
- KDELR2 (KDEL endoplasmic reticulum protein retention receptor 2)
- LAP3 (leucine aminopeptidase 3)
- LGI1 (leucine rich glioma inactivated 1)
- NOX1 (NADPH oxidase 1)
- NPAS2 (neuronal PAS domain protein 2)
- NPHP4 (nephrocystin 4)
- NSUN5 (NOP2/Sun RNA methyltransferase 5)
- OR10J1 (olfactory receptor family 10 subfamily J member 1)
- PCLAF (PCNA clamp associated factor)
- PLA2G2E (phospholipase A2 group IIE)
- PLS1 (plastin 1)
- PLXNB2 (plexin B2)
- PRCP (prolylcarboxypeptidase)
- PSRC1 (proline and serine rich coiled-coil 1)
- PTMA (prothymosin alpha)
- PTPN21 (protein tyrosine phosphatase non-receptor type 21)
- RRN3 (RNA polymerase I transcription factor RRN3)
- S100A13 (S100 calcium binding protein A13)
- SLC5A6 (solute carrier family 5 member 6)
- SMYD3 (SET and MYND domain containing 3)
- SYTL2 (synaptotagmin like 2)
- TAF6 (TATA-box binding protein associated factor 6)
- TIPARP (TCDD inducible poly(ADP-ribose) polymerase)
- TM6SF1 (transmembrane 6 superfamily member 1)
- TRIM13 (tripartite motif containing 13)
- UBQLN2 (ubiquilin 2)
- UGDH (UDP-glucose 6-dehydrogenase)

Down-regulated or lower (79):
ABHD5 ACAP1 ACTB ADAMTS7 ADAMTS9 ADD3 AGXT AICDA AKT1 ALPG AMIGO2 ANK1 AOAH AP3S2 API5 ARHGAP35 ARL3 ASGR2 ATP2A3 ATP6V0E1 BAHCC1 BRCA1 BRD3OS BTBD7 BTRC
C6orf62 CA14 CACNA1I CAPNS1 CAPRIN1 CARMIL1 CD7 CDK19 CEP135 COQ8A CYP3A43 DNAJC9 DPY19L2P2 DPYD EFCAB11 EIF1AX EIF6 EPAS1 FAM149B1 FZD7 GJA5 GTF2E2 HDC IFNA2 IGHA1
IL13RA1 ITPR2 KCNJ12 LIMCH1 LMX1B LYRM1 MARS1 MELK NABP1 NMT1 NPR2 P4HTM PDS5A PSMC6 PTK2B PUM2 PYY RAB27A RB1 SH3BP5 SKIC2 SYK TBP TOR1A TWF2
WWC2 XBP1 ZNF821 ZSCAN32

Set: CPC010 A549 6H-beclomethasone-10.0
